Set: Azathioprine-20 mg/kg in Corn Oil-Rat-Spleen-3d
Species: Rattus norvegicus
Database: Enrichr library DrugMatrix
Set type: genes differentially expressed in rat or human cells and tissues after a compound
Resource: https://ntp.niehs.nih.gov/drugmatrix/

Up-regulated or higher (294):
Cyb561a3, Hmgb1, C1qb, Mxd4, Rps7-ps20, Adgre5, Srrm2, Arhgap45, Diaph1, Shmt2, Cct2, Rasgrp2, Mrfap1, Rab5if, Puf60, Ccng1, Vsir, Trim28, Psmb3, Rere, S100a4, Sumo3, Pon2, Tns1, Clec4a3,
Tln1, Cnp, Ndufb8, Il16, Ubl3, Eef2, Rcn3, Lrg1, Npy, Ninj1, Aif1, LOC120101643, Abhd8, Stard7, Nme2, Pip5k1c, Brk1, Cr1l, Asic3, Ddx6, Pik3cd, Cd74, Rpl29, Pycard, Hnrnpk,
Acta2, Map4k3, Park7, Rpl35a, Rbbp7, Ppp1ca, Smap2, Psmb4, Rbm39, Cyp1a1, Ptcd3, Eif3h, Wipf1, Ctsz, Fgl2, Rnase4, Acyp1, Septin9, Atp2b1, Ran, Shisa5, Gngt2, Vim, Tcf7, Ibsp,
Grn, Ilk, Hspa5, Tln2, Arl5c, Ifngr1, Hspa8, Txn1, Rasa3, Rfc1, Arrb2, Ostf1, Nomo1, Rps3a, Snx5, Rpl32, Lsp1, Ehd2, Rsrc2, Fabp4, Eef1g, Plbd1, Prr13, Fmnl1, Cnn2,
Rpl13a, Arhgdib, Blk, Cfl1, Sh2b1, Cd53, Rreb1, Wbp1l, Nlgn2, Myh9, Ppp2cb, Pabir1, Coro1b, Col6a3, Rps8, Hfe, Cdh1, Mgp, Rpsa, Apoe, Glb1, Stk10, Rps20, Rab4b, Gpnmb,
Gsta2, Pts, Glod5, Cdv3l1, Kmt2b, Slc7a12, Slk, Aldh3a2, Rps5, Fbl, Btf3, Nop53, Glul, Kcna2, Rnf130, Tcf4, Tsc22d1, Prex1, Nap1l1, Ptprj, Selenow, C1qa, Ece1, Cblb, Fcmr,
Gnb1, Pklr, Ogt, Snn, Rps11, Spop, Tbca, Wdr1, Kank1, Clic5, Plaat3, Trnt1, Katnbl1, Srsf5, Rassf5, Map2k5, Nob1, Wdr83os, Irf2bpl, Akt1, Ptpn18, Prg2, Fam120a, Rrp7a, Clu,
Ddx39a, Chmp5, Smpdl3a, Mycbp2, Atp5f1a, Rai14, Cxcl12, Lyz2, Amfr, Lsm14a, LOC100910973, Ap2m1, Bcap31, Adamtsl4, C17h6orf62-ps1, Il18, Rpl12, Ptpn7, Eif3g, Vps51, Anapc2, Sh3bgrl3, Cd37, Unc93b1, Zfp638,
Dnase1l3, Lrp1, Sypl1, Tmem43, Kdelr1, Lcp1, Fbln5, Ptpn6, Cp, Uqcrh, Limd2, Gabarap, Os9, Ghdc, Fermt3, Ptp4a3, Clic2, Marcks, Selenoh, Sh2b2, Cotl1, Tagln, Mrps5, Myo9b, Son,
Pgap6, Fth1, Bzw2, Apobec1, Prelid1, Arhgef18, Rpl6, Septin4, Notch2, Rybp, Vwf, Hexa, RT1-DMb, Adamtsl2, Pdcd6, Txnip, Lamtor4, Ybx1, Zfp36l1, Rpl21, Cavin2, Timp2, Psme2, F5, Npc2,
Man1c1, Dyrk2, Ewsr1, Snw1, Tagln2, Acp5, Eef1b2, Rps17, Akap17a, Yrdc, Ptprc, Smad5, Lck, Septin2, Rnaset2, Add3, Rilpl2, Akr1a1, Ets1, Tgoln2, Cox7a2l, Mfge8, Clta, Lamtor2, Ppp3r1,
Lamp1, Zfp219, Septin5, Laptm5, Oxa1l, Spon2, Cox7b, Ltbp4, Itm2c, Rps6, Gmfg, C9h2orf69, Stk38, Col4a1, Nr1h3, Nisch, Atp5f1c, Jmjd1c, Itgb2

Down-regulated or lower (306):
Abcb10, Abtb1, Acd, Actl6a, Adra1b, Alad, Alas2, Alox15, Ankmy2, Anp32e, Apeh, Arf5, Arl4a, Asns, Atad2, Atosb, Atp5mc3, Atp5pb, Atp6ap2, Atp6v1c1, Aurkb, Bcas2, Bcl2l13, Bnip3l, Bola3,
Bpgm, C1qbp, Ca2, Calm2, Calm3, Ccl5, Ccna2, Cd36, Cd48, Cd63, Cdc25b, Cdc42, Cdc45, Cdca8, Cdk1, Cdkn2c, Cdr2, Cenpt, Cept1, Ciapin1, Ckap5, Clns1a, Cmpk2, Cnot9, Cnppd1,
Cops9, Coq3, Cpeb4, Creg1, Cstb, Ctbp1, Ctla2a, Ctss, Cyb5a, Cycs, Dapk1, Dctpp1, Dek, Dhrs11, Dlgap5, Dnajc9, Dohh, Dusp7, Dut, Eef1e1, Eif2b4, Eif2s1, Eif2s3, Emb, Fads1,
Fam111a, Fam117a, Fam98a, Fancd2, Fbxo7, Fech, Fn3k, Furin, Gadd45a, Gars1, Gata1, Gclm, Gda, Ggh, Gins1, Gpcpd1, Gripap1, Gtf2b, Gypc, H2ax, Hacd2, Haus4, Hbs1l, Hemgn, Hipk1,
Hk1, Hmbs, Hmga2, Hmgb2, Hmox1, Hprt1, Hrg, Idh3g, Ifit1, Ifrd2, Immt, Incenp, Isca1, Itpa, Itprid2, Jchain, Kansl1l, Kansl2, Kat2b, Kcnn4, Kel, Kgd4, Khk, Kifc1, Pnp,
Kmt5a, Kmt5c, Kntc1, Larp7, Ldha, Lgals3bp, Lig1, LOC100912041, LOC120102456, LOC366772, Lypla2, Maf1, Marchf6, Mbd3, Mcm4, Mdc1, Mdh2, Micos10, Minpp1, Mki67, Mkrn1, Mmp14, Mob2, Mpp1, Mpst,
Mrpl17, Mrpl53, Mrps12, Mrps7, Mybl2, Mylk2, Ncapd2, Ndel1, Ndufa5, Ndufb11, Ndufs7, Nedd4l, Nedd8, Nfe2, Npm1, Nsmaf, Nudt21, Nup210, Nup35, Nup93, Nxt1, Parl, Parp2, Pck2, Pcna,
Pdia4, Pgam1, Phb2, Phospho1, Pilrb2l2, Pip5k1b, Plac8, Plrg1, Pnrc1, Pnrc2, Pola2, Pole4, Polr2g, Pop7, Ppp1cc, Ppp1r9b, Prc1, Prdx1, Prdx2, Prdx4, Prf1, Prkag1, Prps1, Psma1, Psma6,
Psmb7, Psmc2, Psmc5, Psmd11, Psmd5, Psmd6, Psme1, Psmg1, Ptpro, Racgap1, Rack1, Rb1, Rec114, Rfc3, RGD1561181, RGD1563521, RGD1564906, Rgs19, Rheb, Rhog, Rmdn3, Rmnd5a, Rnf10, Rnf114, Rnf19a,
Rnf5, Rps10, Rps15, Rps19, Rraga, Rrm1, Rsad2, RT1-Da, S100a9, Samd9, Scn4a, Scoc, Sec11a, Selenbp1, Serbp1, Sert1, Sf3b2, Skap2, Slc16a1, Slc3a2, Slc48a1, Slc7a7, Slpi, Smox, Snrnp27,
Snx3, Spc25, Spcs3, Spic, Srd5a3, Ssna1, Ssr2, Stmp1, Stradb, Stt3b, Sub1, Swi5, Tbce, Tcf19, Tcp1, Tfrc, Tgfbr1, Timm23, Tmcc2, Tmed9, Tmem14c, Tmem256, Tmem50a, Tmem97, Top1,
Tpt1, Trak2, Tspan3, Tspan8, Ttyh3, Tuba1b, Tubb4b, Tubb5, Tyms, Tyrobp, Ube2b, Ube2l6, Ube2z, Ucp2, Unc50, Urah, Urod, Uso1, Usp18, Usp5, Vps29, Wbp2, Wdr45, Xpo7, Ybx3,
Yipf5, Ypel3, Ypel4, Zfand6, Zfyve21, Zmat2
